Organism: Homo sapiens
Source: CM4AI KOLF21J CRISPRi Gene Perturbation Atlas, Harmonizome

Up-regulated genes (389):
ABCA8, ABCD1, ABHD14A, ABI3, ACSL5, ACSM3, ACSS3, ACTA2, ACTC1, ACTL10, ADM5, ADPGK, ADRA2C, AGER, ANKK1, ANKRD31, AP4S1, APOM, AQP5, ARHGDIG, ARHGEF37, ARMCX6, ASMT, ATOSB, ATP5MG,
BAALC, BATF3, BCO1, BNC1, BOLL, BPGM, BTBD10, C11orf52, C19orf84, C22orf42, C5AR1, C6orf163, C9orf153, CACNA1F, CALCB, CAPNS1, CCDC183, CCDC198, CCDC62, CD27, CD4, CDC42EP3, CDH22, CDK6, CDK8,
CDKN1A, CEACAM19, CEL, CEPT1, CERCAM, CFAP299, CHGA, CHMP4C, CHST2, CKLF, CLIC2, CNKSR1, COL5A3, COX15, CPT1B, CRELD2, CRYBG3, CRYGN, CSAD, CYB561D1, DCLK3, DCST2, DDX47, DGAT2L6, DGKZ,
DHRS7, DHX32, DHX33, DLL3, DNAAF3, DNAH5, DNAI3, DYDC1, DYDC2, EBF4, EDAR, EDC4, EFNB1, EFS, EHD2, EIF2AK4, EIF4H, ELF3, EMP3, EOLA2, EPO, EPPIN, F10, FAM162A, FAM50A,
FARP2, FARS2, FBXO40, FBXO48, FCGR2A, FHL1, FNDC1, FNIP1, FSTL3, FSTL5, GFPT2, GLIS1, GLRA1, GNA11, GNA14, GNAT2, GOLGA8N, GPR176, GREM2, GRID1, GRK5, GSTO1, GUK1, HBA1, HDGF,
HEMK2, HES6, HGF, HLA-DPA1, HMOX1, HOGA1, HPCA, HSPA1B, HTR2C, HTR4, HTRA3, HYPK, IDO1, IFIT1, IGSF11, IL10RA, IL15, ITIH3, JRKL, JSRP1, KBTBD12, KCND1, KCTD14, KLHDC9, LAG3,
LEKR1, LONRF2, LRRC72, LRRIQ3, LSM11, LTBP3, LURAP1, MANSC4, MAP2, MARVELD2, MAT2B, MATCAP2, MC1R, MEDAG, MEIOB, MESP2, MEX3D, MIA3, MIP, MREG, MROH6, MRPL24, MS4A12, MS4A15, MTFR1,
MTMR10, MTTP, MUC6, MYCBPAP, MYH2, MYL3, MYO15B, MZF1, NAGLU, NDUFA3, NDUFB3, NEXMIF, NFATC1, NFIC, NINJ2, NME9, NOPCHAP1, NOXRED1, NPIPB12, NPIPB9, NPPA, NR1H3, NSFL1C, NUDT18, NUTM2B,
OIP5, OMG, OR4D1, OSGIN1, OTOA, OTP, P3H4, PADI1, PADI4, PATL1, PCDHGA5, PDE2A, PEX11G, PF4, PFDN2, PFKFB1, PGD, PHLDA1, PHOSPHO2, PHYHD1, PI15, PIGC, PIM1, PKD1L1, PKHD1L1,
PLA2G10, PLAAT5, PLCD4, PLD2, PLD6, PLP2, PLVAP, PMP22, PNMT, PNPLA7, PNRC2, PODN, POLR2D, POLR3K, PON3, POU4F1, PPP1R17, PPP1R3C, PRICKLE4, PROM1, PRX, PTGDS, PTGER3, PTGES3L, PTGR3,
PUS3, PWWP2A, PXDC1, RAB24, RABGAP1L, RAI2, RASAL3, RASGRF1, RGS11, RHOH, RNASEH1, RNF144B, RNF212B, RNF214, RORA, RPH3AL, RPS25, RSRC1, S100G, SAMD15, SAMD4A, SCAND3, SCRN1, SDC4, SDCCAG8,
SECISBP2L, SEL1L2, SEPTIN5, SERPINB11, SERPINE1, SFRP5, SFT2D1, SGCG, SH3RF3, SHC2, SHISAL2A, SHROOM1, SLC10A4, SLC11A1, SLC12A5, SLC25A2, SLC26A8, SLC45A1, SLC5A10, SMAGP, SMIM10, SMIM10L2B, SMIM45, SNX29, SOD3,
SOWAHD, SOX10, SOX14, SPAM1, SPATA31H1, SPATC1, SPDYE18, SPEF1, SPINT4, SPIRE1, SPMIP9, SPOCK2, SPRED3, SPSB1, SPTBN5, STING1, STK25, STRADB, STX11, STYK1, TCP11L2, TDRD12, TEAD3, TECTA, TEDC1,
TEKT5, TFB2M, TGFA, TJP2, TK1, TLCD2, TLR3, TM4SF1, TM4SF4, TM9SF1, TMED2, TMEM229B, TMEM233, TMEM269, TMEM271, TMEM59L, TMOD1, TMSB15B, TNC, TNFRSF1B, TNFRSF6B, TNS4, TRAF1, TRAPPC4, TREM2,
TRIM9, TSHR, TSSK3, TTLL2, TTPAL, TWIST1, UBA7, UBE3D, UBQLNL, UBXN8, UEVLD, UGT2A1, USP19, UST, UTP11, VENTX, VMA22, VN1R1, VSIR, VWA5B1, WNK4, XPC, YAE1, ZBTB32, ZBTB34,
ZIC4, ZNF19, ZNF223, ZNF233, ZNF467, ZNF536, ZNF547, ZNF597, ZNF699, ZNF70, ZNF75A, ZNF784, ZNF813, ZNHIT2

Silenced gene: XRCC1
